# Altretamine_NCI-H460

Organism: Homo sapiens
Source: Harmonizome dataset Tahoe Therapeutics Tahoe 100M Perturbation Atlas
Set type: drug perturbation
Association: gene-drug perturbation associations by differential expression of gene following drug perturbation
Measurement: gene expression by RNA-seq

Altretamine perturbation in NCI-H460 cell line (Tahoe Therapeutics)

Increased expression (100):
PDE4D, CDH11, EFNA5, PDE10A, ASPH, PSD3, NAMPT, GDA, FN1, COL5A2, EPB41L3, TRIO, NRCAM, PCBP3, DST, FNDC3B, SPOCK1, CDH13, DOCK4, GRAMD1B, MYOF, NALF1, RASSF8, SPTBN1, PDLIM5,
PM20D1, NEK7, SMYD3, COL8A1, LIMCH1, PLCB1, DCBLD2, KYNU, COL4A5, GBE1, ADAMTS6, SLC39A8, TXNRD1, CD109, DYNC1H1, SEMA3A, SLC2A13, PDE3A, ZEB2, CDC42BPA, DGKD, COL4A6, ELL2, NPAS2, SAMD4A,
LAMC1, CSGALNACT1, SLC7A2, P3H2, TFPI, SERPINB2, HNRNPU, CTSC, ITPRID2, ADGRD1, BCAR3, MAML3, PTPRM, GLIS3, TGFBR1, SRGAP1, RPH3AL, RTN1, AGFG1, SLC7A11, ALPK2, PTPN12, TNFRSF19, IMMP2L, TBC1D8,
USP9X, TMX4, VPS13C, PBX1, DNER, NBAS, HNRNPA2B1, AGAP1, GPRIN3, PALLD, PDE4B, UTY, CRIM1, FNDC3A, AP1S3, MGAT5, BDNF, TNPO1, NHS, DHX9, AOPEP, APP, ATXN1, ANTXR1, CACNA2D3

Decreased expression (100):
- GAPDH (glyceraldehyde-3-phosphate dehydrogenase)
- VIM (vimentin)
- HSP90B1 (heat shock protein 90 beta family member 1)
- TMSB10 (thymosin beta 10)
- PTMA (prothymosin alpha)
- RPS6 (ribosomal protein S6)
- FTL (ferritin light chain)
- RPLP1 (ribosomal protein lateral stalk subunit P1)
- TPT1 (tumor protein, translationally-controlled 1)
- RPS8 (ribosomal protein S8)
- RPL37A (ribosomal protein L37a)
- RPL31 (ribosomal protein L31)
- RPL35A (ribosomal protein L35a)
- RPL26 (ribosomal protein L26)
- RPL12 (ribosomal protein L12)
- RPS12 (ribosomal protein S12)
- RPS23 (ribosomal protein S23)
- RPS19 (ribosomal protein S19)
- RPS24 (ribosomal protein S24)
- RPL19 (ribosomal protein L19)
- RPLP0 (ribosomal protein lateral stalk subunit P0)
- RPL23 (ribosomal protein L23)
- EIF1 (eukaryotic translation initiation factor 1)
- RPL9 (ribosomal protein L9)
- NAP1L1 (nucleosome assembly protein 1 like 1)
- RPL34 (ribosomal protein L34)
- HSPA5 (heat shock protein family A (Hsp70) member 5)
- RPL36A (ribosomal protein L36a)
- RPS27A (ribosomal protein S27a)
- RPLP2 (ribosomal protein lateral stalk subunit P2)
- RPS29 (ribosomal protein S29)
- MT2A (metallothionein 2A)
- RPL11 (ribosomal protein L11)
- RPS27 (ribosomal protein S27)
- RPL7A (ribosomal protein L7a)
- RPS14 (ribosomal protein S14)
- RPS3 (ribosomal protein S3)
- NDRG1 (N-myc downstream regulated 1)
- RPS25 (ribosomal protein S25)
- RPL36 (ribosomal protein L36)
- RPL37 (ribosomal protein L37)
- S100A6 (S100 calcium binding protein A6)
- RPS21 (ribosomal protein S21)
- RPS16 (ribosomal protein S16)
- RPS13 (ribosomal protein S13)
- S100A10 (S100 calcium binding protein A10)
- HLA-A (major histocompatibility complex, class I, A)
- HSPD1 (heat shock protein family D (Hsp60) member 1)
- GNAS (GNAS complex locus)
- RPS17 (ribosomal protein S17)
- P4HB (prolyl 4-hydroxylase subunit beta)
- CD55 (CD55 molecule (Cromer blood group))
- HSP90AA1 (heat shock protein 90 alpha family class A member 1)
- RACK1 (receptor for activated C kinase 1)
- HLA-B (major histocompatibility complex, class I, B)
- RPL13A (ribosomal protein L13a)
- NUCKS1 (nuclear casein kinase and cyclin dependent kinase substrate 1)
- RPL35 (ribosomal protein L35)
- RPL32 (ribosomal protein L32)
- B2M (beta-2-microglobulin)
- VDAC1 (voltage dependent anion channel 1)
- RPS5 (ribosomal protein S5)
- RPL28 (ribosomal protein L28)
- CALM1 (calmodulin 1)
- CYP1B1 (cytochrome P450 family 1 subfamily B member 1)
- RPS4X (ribosomal protein S4 X-linked)
- RPL27 (ribosomal protein L27)
- ACTG1 (actin gamma 1)
- STC1 (stanniocalcin 1)
- SLC25A5 (solute carrier family 25 member 5)
- SLC2A3 (solute carrier family 2 member 3)
- EIF4A1 (eukaryotic translation initiation factor 4A1)
- RPL8 (ribosomal protein L8)
- SRGN (serglycin)
- FTH1 (ferritin heavy chain 1)
- SOX4 (SRY-box transcription factor 4)
- RPL5 (ribosomal protein L5)
- RPS11 (ribosomal protein S11)
- RPL30 (ribosomal protein L30)
- TIMP1 (TIMP metallopeptidase inhibitor 1)
- RPL38 (ribosomal protein L38)
- RPL18 (ribosomal protein L18)
- POTEF (POTE ankyrin domain family member F)
- RPL27A (ribosomal protein L27a)
- PFN1 (profilin 1)
- RPS15 (ribosomal protein S15)
- ATP1B3 (ATPase Na+/K+ transporting subunit beta 3)
- RPL17-C18orf32 (RPL17-C18orf32 readthrough)
- LMNA (lamin A/C)
- TFPI2 (tissue factor pathway inhibitor 2)
- RPL10A (ribosomal protein L10a)
- WSB1 (WD repeat and SOCS box containing 1)
- PKM (pyruvate kinase M1/2)
- RPS20 (ribosomal protein S20)
- UQCRB (ubiquinol-cytochrome c reductase binding protein)
- SCD (stearoyl-CoA desaturase)
- LOC112694756 (uncharaterized LOC112694756)
- PDIA3 (protein disulfide isomerase family A member 3)
- HERC4 (HECT and RLD domain containing E3 ubiquitin protein ligase 4)
- ISG15 (ISG15 ubiquitin like modifier)
